SA-1459020
Homo sapiens, Enrichr library LINCS L1000 Chem Pert Consensus Sigs

Set type: genes differentially expressed after treatment with a drug or compound
Resource: https://maayanlab.cloud/sigcom-lincs/#/Download

Up-regulated or higher (246):
ACADM, ACTG2, ADGRG6, AGPAT5, AHSP, AK1, AKAP12, ALCAM, ALDH1A1, ALDH1A3, ALOX5AP, ANO1, APOC1, APOD, ARHGDIB, ARHGEF10, ATP2A3, B3GNT2, BCHE, BMI1, BNC2, BPGM, C1GALT1C1, C1QA, C1QB,
C3, CA12, CA2, CAMK2N1, CAV1, CAV2, CCN2, CCNA2, CD200, CD59, CD79B, CD81, CD9, CDC20, CDK14, CDK6, CERS2, CFAP298, CFB, CFH, CFI, CHI3L1, CILP, CITED2, CKS2,
CNOT4, COL1A2, COL4A5, COL4A6, COMMD3, CRCT1, CREB3L2, CRISP3, CRNN, CSRP1, CTSB, CTSL, CTSZ, CXCL12, CXCL9, CYBA, DAB2, DAPK1, DLGAP5, DLK1, DNAJA1, DUSP1, DUSP5, EFEMP1, EFHD1,
EIF4A3, ELANE, ELAVL1, EPN2, EPS8L2, ESR1, EZR, F2RL1, FABP4, FABP5, FAM3C, FAP, FARSA, FBLN1, FBN2, FCER1G, FGB, FGL1, FHL2, FNDC3B, GALNT7, GBA3, GEM, GJA1, GLT8D2,
GPRC5A, GPX1, GRB14, GYPC, HACD3, HBD, HCLS1, HILPDA, HMGB3, HNRNPAB, HNRNPF, HPGD, HPX, IDH2, IFITM1, IFITM2, IGFBP4, INHBA, IPO7, IRS1, ISG20, ISLR, KANK1, KHDRBS3, KIT,
KRAS, KRT13, KRT19, KRT7, LAMA4, LAPTM5, LTBP1, LTBP2, LTF, LXN, MALL, MAP7, METAP2, MMP12, MRPL17, MTCL1, MUC5B, MYB, MYH10, MYOF, MYRF, NAGK, NAT1, NHERF1, NID2,
NLRP2, NNMT, NOP16, NT5E, NUSAP1, PAPSS1, PCLAF, PCNA, PDGFRL, PDZK1, PITX1, PKP4, PLA2G15, PLAAT4, PLAU, PLPP3, POLE2, POLR2I, PPP1R3C, PPP4R3A, PRKACB, PRKAR2B, PROM1, PRTN3, PUDP,
PXDN, RARRES1, RBBP4, RBPMS, RCAN1, RESF1, RFTN1, RGCC, RHCG, RHOB, RRM2, RRS1, S100A7, S100A8, S100A9, SCARA3, SCEL, SCUBE2, SELENOT, SERPINB1, SERPINB3, SERPINB9, SERPING1, SETBP1, SFRP1,
SFRP4, SHB, SIK1, SLC27A2, SLC38A1, SLC4A1, SLPI, SMC1A, SPON1, SPRR3, SRGN, STC1, STOM, TBC1D8, TBCB, TCF21, TCL1A, TFF3, TFPI, TFPI2, TFRC, TGFBR2, TGM1, TGM2, TM4SF4,
TMEM14A, TMPRSS11E, TNFAIP8, TOMM22, TPD52L1, TRAM1, TRIM22, TSPAN13, TSPAN3, TXNDC9, TYMS, UPK1B, VAMP8, VCAM1, VRK2, WEE1, WWTR1, ZDHHC13, ZEB1, ZNF185, ZNF395

Down-regulated or lower (247):
ABHD4, ACKR3, ACSL1, ADAM8, ADAT1, ADGRE2, ADGRE5, ADO, AGTPBP1, AHR, ALDH6A1, ANK2, ANK3, APOB, APOLD1, AQP9, ARFGAP3, ARG2, ARHGEF40, ASNS, ASS1, ATF3, ATP2B1, ATP5F1E, ATP9A,
AVL9, BCAS3, BCL2L13, BEX3, BRD4, BSDC1, C5AR1, CAMTA1, CCL20, CCL21, CCN3, CCNI, CCPG1, CCR1, CD302, CD4, CD96, CD99, CEBPG, CES1, CFP, CLC, CLEC3B, CLEC4A, CLEC7A,
COG2, CR2, CRK, CRYBG1, CST3, CTH, CXCL8, CYB561, CYP1A1, CYP1B1, CYP4B1, DCT, DDIT3, DDX3Y, DEGS1, DENND5A, DKK3, DPEP2, DSTYK, EDNRB, EIF1AY, ENGASE, EPHX1, ERBIN, F13A1,
FABP1, FAM131A, FBXO11, FEZ1, FOSL2, FRAT1, FYB1, G3BP2, G6PD, GABARAPL1, GAS2, GAS7, GDF15, GGH, GNAS, GPM6B, GPR183, GSK3B, GSTM3, GSTT1, HBB, HDAC4, HEY1, HMG20B, HMOX1,
HSPB8, HSPBAP1, IARS2, IFI44, IFI44L, IFI6, IKZF1, IRS2, JAG1, JUND, KCND3, KDM5A, KDM5D, KLF4, KLF9, KRT5, LAMB3, LEF1, LEFTY1, LGALS1, LGALS3, LGMN, LGR5, LIMCH1, LPAR6,
LRRFIP1, LRRN3, LSM5, LY75, MAFB, MANSC1, MAOA, MBNL2, MCAM, MCTP1, MEOX1, MKNK1, MKNK2, MLF2, MPPED2, MRPS2, MT1F, MXI1, MXRA7, NAP1L3, NDRG2, NECAP1, NEFH, NELL2, NKX3-1,
NMU, NOTCH3, NPTX2, NRBF2, NRN1, NRXN3, NTRK2, OLFM1, OLFM4, P2RY13, PAN2, PARP2, PCDH17, PDE2A, PDGFC, PDLIM2, PDPK1, PHF20, PHLDA2, PHYH, PIK3CD, PLAAT1, PLAC8, PLD3, PLS3,
PLXNA1, PMEL, PNMA1, PRAME, PRSS21, PTGER4, PTX3, QPCT, RAC1, RASA4, RBCK1, REG1A, REG3A, RIPOR2, RNASE6, ROBO1, RPA3, RPS4Y1, RTN1, S100A10, S100A2, SCGB1A1, SCML1, SDC4, SELL,
SEMA3C, SFTPA2, SFXN3, SH3GL2, SIDT2, SLC16A6, SLC6A14, SLC7A11, SLCO3A1, SNAI2, SOAT1, SORBS3, SORD, STK38L, SUN1, SV2B, SYBU, SYNJ1, SYT11, TBX2, TCF7, TIGAR, TIMM22, TIMP1, TLR4,
TM9SF3, TNC, TNIP1, TP63, TREM1, TSPAN7, TSPAN8, TUBB2B, TYR, TYRP1, UBE2D1, USP9Y, VAMP1, VDR, VEGFA, WDR45, XPOT, ZBTB10, ZDHHC4, ZEB2, ZMAT3, ZNF512B
